# CPD002 MCF7 6H-medrysone-10.0

Organism: Homo sapiens
Source: Enrichr library LINCS L1000 Chem Pert
Set type: genes differentially expressed after treatment with a drug or compound
Resource: https://clue.io/

Up-regulated or higher (39):
AAGAB ABI2 ACO2 ACTL7A ADCYAP1 AKR1C1 APC2 B4GALT1 BECN1 CCL5 CD84 CEP76 CEP85 CFH CLDN7 CLEC4M CLPP CLTC CPNE6 CYP1A2 DENR DIP2A DPM2 EHD1 EHMT1
EID1 HLA-DRA HLF HLTF HTR5A IFNA2 ITGA2B KCNJ12 KIF5B NOS3 PELO RAP1GAP SNX6 TCTA

Down-regulated or lower (42):
- BRAP (BRCA1 associated protein)
- RPA1 (replication protein A1)
- CD7 (CD7 molecule)
- MAMLD1 (mastermind like domain containing 1)
- EMX1 (empty spiracles homeobox 1)
- TAX1BP1 (Tax1 binding protein 1)
- PAK4 (p21 (RAC1) activated kinase 4)
- ADGRE5 (adhesion G protein-coupled receptor E5)
- WSB2 (WD repeat and SOCS box containing 2)
- ASCL1 (achaete-scute family bHLH transcription factor 1)
- AGXT (alanine--glyoxylate aminotransferase)
- JMJD7 (jumonji domain containing 7)
- BMP3 (bone morphogenetic protein 3)
- NRSN2 (neurensin 2)
- PKLR (pyruvate kinase L/R)
- GBE1 (1,4-alpha-glucan branching enzyme 1)
- NRF1 (nuclear respiratory factor 1)
- TJP1 (tight junction protein 1)
- CDC14B (cell division cycle 14B)
- WNT7A (Wnt family member 7A)
- COPS8 (COP9 signalosome subunit 8)
- NR3C1 (nuclear receptor subfamily 3 group C member 1)
- COPS7B (COP9 signalosome subunit 7B)
- PTMA (prothymosin alpha)
- LHX1 (LIM homeobox 1)
- NPEPL1 (aminopeptidase like 1)
- HAT1 (histone acetyltransferase 1)
- CMAS (cytidine monophosphate N-acetylneuraminic acid synthetase)
- MSX1 (msh homeobox 1)
- ATP8B2 (ATPase phospholipid transporting 8B2)
- NRTN (neurturin)
- RREB1 (ras responsive element binding protein 1)
- HMOX1 (heme oxygenase 1)
- REEP4 (receptor accessory protein 4)
- CCNA2 (cyclin A2)
- AQP1 (aquaporin 1 (Colton blood group))
- BNIP3 (BCL2 interacting protein 3)
- ANK2 (ankyrin 2)
- ERLIN1 (ER lipid raft associated 1)
- PPP1R14B (protein phosphatase 1 regulatory inhibitor subunit 14B)
- TCF12 (transcription factor 12)
- RADX (RPA1 related single stranded DNA binding protein, X-linked)
